CPC006 SNGM 6H-curcubitacin i-10.0
Homo sapiens, Enrichr library LINCS L1000 Chem Pert

Set type: genes differentially expressed after treatment with a drug or compound
Resource: https://clue.io/

Up-regulated or higher (94):
AAGAB, ABRAXAS2, ACTG1, ADAM20, AMDHD2, ANKRD27, ANKRD36BP2, ANXA4, APOB, ASGR2, ASMTL-AS1, ASRGL1, ATAD2, BAX, BAZ2A, BRCA2, CCL25, CCND2, CCNF, CCR1, CD44, CDADC1, CDK5RAP3, CEP104, CETN1,
CGGBP1, CHI3L1, CIAPIN1, CNOT8, CYLD, DGCR5, DHRS12, DICER1, DNAAF2, EDA, EI24, ERAP1, ESR1, FAM234B, FBXL12, FNBP1, FOXC2, FRY, GGCX, GLUL, GNPDA1, GOLGA2, GOLGB1, GPC1, GPR107,
GZMA, HCG4B, HEMK1, HNF4G, HOXA5, HSP90B1, HTATSF1, IL13RA1, KIF5C, KLHL21, LAP3, LIPA, MAIP1, MAP1A, MIS18A, MPC2, MPIG6B, MRPS2, OXCT1, OXLD1, PHGDH, PLCB3, PSME2, PTK2B, PWP1,
RAD50, REG1CP, RNF167, SACM1L, SLC27A3, SMC1A, TAF1A, TCERG1, TLCD3A, TMCO1, UBQLN2, UBTD1, UTP14A, VAPB, VGLL4, VIPAS39, VWA7, ZMIZ1, ZNF586

Down-regulated or lower (148):
AASDHPPT, ABCF2, ACAA1, ACAA2, ACSF2, AFF1, AGER, AKAP13, ALG8, ALOX5, ALPL, AOX1, APMAP, ARAP2, ARL4A, ASAP2, ATF4, ATP2B1, ATP6V0A2, AVEN, BABAM2, BDH1, BZW1, C14orf93, C5,
CAD, CAPN9, CARMIL1, CAST, CCL18, CD3E, CD63, CDC25B, CDH17, CDKN2D, CEP68, CHCHD7, CHD3, CHST5, CLU, CNPY2, COL18A1, COPB2, COX7A2, COX7C, CPA2, CPOX, CRTC3, CRY2, CSF1,
CSF2RA, CSNK2A1, CTNNA1, CTSE, CYP4F11, DDB1, DEFB1, DEPDC5, DSP, DTNA, ELAVL4, ELK4, ENSA, EPHX2, EPS8, ETF1, FAM182B, GABRR2, GAPDH, GBE1, GDI2, GID8, GOLGA1, GTF3A, GUSBP11,
GYG2, HAVCR1, HDLBP, HEPH, HMGN5, HNRNPH2, HTR2C, HTR3A, IDH2, IER3, IGHM, IKBKE, IL13RA1, IMPDH1, INPP5B, INTS9, IQCH, IQGAP1, ITGA8, KBTBD11, KCNQ2, KEAP1, KIF3B, LHCGR, LINC00574,
LINC01565, LMF2, MAOA, MBTPS1, MIA2, NFKBIA, NPBWR2, NPR2, NR2F6, OSER1, PATJ, PDE4DIP, PLPP1, PMAIP1, PMP22, PNLIPRP2, PPIB, PPID, PPP1CA, PPP1R14B, PTPN13, RARB, RUVBL1, SATB1, SIGLEC8,
SLC30A10, SMNDC1, SPAG7, SPICE1, STAT3, STUM, STXBP1, SYT1, SYT11, TAX1BP3, TCEA2, TDRD3, TEAD3, TRIM2, TSKU, VCAN, WNT7A, WSB2, XBP1, XRCC4, ZNF132, ZNF783, ZNHIT2
